# APTO-253_hTERT-HPNE

Organism: Homo sapiens
Source: Harmonizome dataset Tahoe Therapeutics Tahoe 100M Perturbation Atlas
Set type: drug perturbation
Association: gene-drug perturbation associations by differential expression of gene following drug perturbation
Measurement: gene expression by RNA-seq

APTO-253 perturbation in hTERT-HPNE cell line (Tahoe Therapeutics)

Increased expression (100):
MYO10, PLOD2, GBE1, AKAP12, STC1, DCBLD2, SGIP1, PDE3A, CXCL8, KCNMA1, BNIP3L, ZSWIM6, RBMS3, P4HA1, LOX, NOTCH2, MAP1B, RUNX1, HSP90B1, EXT1, FNDC3B, TIMP1, TRIO, NDRG1, TFPI,
ELL2, ASPH, ETS1, PDE8A, ATP1B3, COL8A1, MDM2, SON, ARHGAP21, ADAMTS6, PALLD, FAM13A, KMT2E, ATP2B4, HDAC9, MSN, SLC4A7, SPAG9, AHNAK, STARD13, PLCB1, CALU, ANKRD12, MYH9, MYADM,
WNT2B, CDKL1, FBN1, MMAB, SMYD3, PRELID2, SEC24D, NR2F2, ALCAM, COPA, WLS, DLG1, COL11A1, NAA16, SEC62, IQGAP1, DPYSL2, HILPDA, CAMK2D, DUSP10, ADGRB3, LGALS1, SLC2A13, MARCKS, NUCKS1,
SAMD3, TEAD1, TXNIP, ARID5B, JARID2, CCDC80, PDLIM5, MEF2A, CALR, TNS1, RABGAP1L, AGPAT4, NUMB, PNRC1, PDGFC, PTK2, DOCK7, HYCC1, USO1, ASCC3, IL6, ZNF292, SMG1, SFRP1, TM4SF1

Decreased expression (100):
- FN1 (fibronectin 1)
- VIM (vimentin)
- HLA-B (major histocompatibility complex, class I, B)
- PAPPA (pappalysin 1)
- TPT1 (tumor protein, translationally-controlled 1)
- FTL (ferritin light chain)
- RPL37A (ribosomal protein L37a)
- RPS6 (ribosomal protein S6)
- GREM1 (gremlin 1, DAN family BMP antagonist)
- MMP1 (matrix metallopeptidase 1)
- NALF1 (NALCN channel auxiliary factor 1)
- RPS25 (ribosomal protein S25)
- LIMS1 (LIM zinc finger domain containing 1)
- RPL31 (ribosomal protein L31)
- EGR1 (early growth response 1)
- CEMIP (cell migration inducing hyaluronidase 1)
- RPS13 (ribosomal protein S13)
- MAML3 (mastermind like transcriptional coactivator 3)
- ACTG1 (actin gamma 1)
- TGFBI (transforming growth factor beta induced)
- RPL26 (ribosomal protein L26)
- HMGA2 (high mobility group AT-hook 2)
- PDE4D (phosphodiesterase 4D)
- RPS29 (ribosomal protein S29)
- HLA-A (major histocompatibility complex, class I, A)
- RPS3 (ribosomal protein S3)
- EIF1 (eukaryotic translation initiation factor 1)
- CD44 (CD44 molecule (IN blood group))
- VCL (vinculin)
- COL6A3 (collagen type VI alpha 3 chain)
- RPS12 (ribosomal protein S12)
- HLA-E (major histocompatibility complex, class I, E)
- RPL11 (ribosomal protein L11)
- RPL35A (ribosomal protein L35a)
- TIMP2 (TIMP metallopeptidase inhibitor 2)
- CCND1 (cyclin D1)
- RPS8 (ribosomal protein S8)
- RPS27A (ribosomal protein S27a)
- RPS23 (ribosomal protein S23)
- ERBIN (erbb2 interacting protein)
- RACK1 (receptor for activated C kinase 1)
- G0S2 (G0/G1 switch 2)
- B2M (beta-2-microglobulin)
- RPL19 (ribosomal protein L19)
- SOD2 (superoxide dismutase 2)
- ARFGAP3 (ARF GTPase activating protein 3)
- RPL38 (ribosomal protein L38)
- RAB7A (RAB7A, member RAS oncogene family)
- ATF4 (activating transcription factor 4)
- PRKG1 (protein kinase cGMP-dependent 1)
- RPL28 (ribosomal protein L28)
- RPL37 (ribosomal protein L37)
- CTSB (cathepsin B)
- COL6A1 (collagen type VI alpha 1 chain)
- ADAMTS12 (ADAM metallopeptidase with thrombospondin type 1 motif 12)
- CDH13 (cadherin 13)
- RPL13A (ribosomal protein L13a)
- RPS11 (ribosomal protein S11)
- EMP1 (epithelial membrane protein 1)
- MCL1 (MCL1 apoptosis regulator, BCL2 family member)
- SFTPA2 (surfactant protein A2)
- CD55 (CD55 molecule (Cromer blood group))
- RAI14 (retinoic acid induced 14)
- RPLP1 (ribosomal protein lateral stalk subunit P1)
- RPLP2 (ribosomal protein lateral stalk subunit P2)
- SQSTM1 (sequestosome 1)
- PTMA (prothymosin alpha)
- IER3 (immediate early response 3)
- COL4A2 (collagen type IV alpha 2 chain)
- RPS16 (ribosomal protein S16)
- TIMP3 (TIMP metallopeptidase inhibitor 3)
- PRSS23 (serine protease 23)
- RPL27A (ribosomal protein L27a)
- PTP4A2 (protein tyrosine phosphatase 4A2)
- TMSB10 (thymosin beta 10)
- WSB1 (WD repeat and SOCS box containing 1)
- ADM (adrenomedullin)
- VPS13C (vacuolar protein sorting 13 homolog C)
- RPL7A (ribosomal protein L7a)
- RPL9 (ribosomal protein L9)
- TPM4 (tropomyosin 4)
- AFF3 (ALF transcription elongation factor 3)
- PRRX1 (paired related homeobox 1)
- RPS24 (ribosomal protein S24)
- RPL23 (ribosomal protein L23)
- COL6A2 (collagen type VI alpha 2 chain)
- UBC (ubiquitin C)
- DDR2 (discoidin domain receptor tyrosine kinase 2)
- TMEM165 (transmembrane protein 165)
- PAG1 (phosphoprotein membrane anchor with glycosphingolipid microdomains 1)
- GOLGB1 (golgin B1)
- POLR2A (RNA polymerase II subunit A)
- NAMPT (nicotinamide phosphoribosyltransferase)
- BDP1 (BDP1 general transcription factor IIIB subunit)
- ZBTB20 (zinc finger and BTB domain containing 20)
- VCAN (versican)
- ZEB1 (zinc finger E-box binding homeobox 1)
- RPL12 (ribosomal protein L12)
- RPS27 (ribosomal protein S27)
- RAD51B (RAD51 paralog B)
